# C4orf48

Organism: Homo sapiens
Source: CM4AI KOLF21J CRISPRi Gene Perturbation Atlas, Harmonizome

Up-regulated genes (208):
DLL4, RSAD2, NPR3, SPATA21, PDE6C, CSRP3, BTN1A1, PLCH1, RAB27B, ANKRD55, C22orf31, CD160, MS4A5, ALX4, HNF4A, PPM1K, NPIPB8, ANKRD60, ITPKA, ALB, P2RX2, MTTP, SERTM1, MYOG, BSND,
SKOR2, MNX1, TBC1D28, KRT15, ESAM, ASCL2, RTL9, UBE2U, COL6A5, LY6L, STX11, DAXX, PDLIM1, KHDC3L, CLEC14A, NAPSA, EIF4E1B, SZRD1, TMEM89, MAP3K8, POLR3F, FGF10, SLC6A13, SLC22A7, DUSP29,
SLC37A2, RPA4, RNF186, AXIN1, DNAAF6, MAB21L2, OR52A5, CLDN16, GPANK1, MYO16, TRPM5, NRIP2, SLFN14, ACOT1, NGB, POPDC2, HBA1, BTN3A3, LBHD1, RRP36, CDH9, BTNL8, WWC3, SLC2A14, SPEGNB,
RS1, C1GALT1C1L, GPR4, RAB40AL, PEX5, TMEM31, NT5DC4, TLR8, PGAM4, TAS1R1, ARL16, COX14, RASA4, ANXA10, PGA5, PRSS38, TBX18, PADI1, CTXND1, ALOXE3, KCNE2, FBXO39, ACER1, RPP30, SHD,
TGM4, BPIFC, PTK7, IFNGR1, LIPH, SSX5, PSMB1, LRTM2, GAL3ST2, HTR6, UGT2B17, PSMD7, PKP1, CD6, MEPE, HES2, WTAP, CHRNA6, SLC22A9, PCDHB10, TNIP3, LOC124900192, DRD5, HOXB1, BBS1,
SASH3, TOR3A, PLD1, FGF3, UGT2B15, CTAGE1, OPN1SW, LPAR5, EIPR1, OR1C1, INHBC, SAMD7, ADAM20, HKDC1, TMEM204, EPCIP, PMCH, GET4, TFAP2A, GNAT3, F5, PRPF8, HSPB1, NSG2, FAM167A,
ST3GAL4, SLC38A3, MSLN, HOPX, LYZ, TMEM25, MYOC, GJA10, ANKRD22, FOXD3, AQP10, CYP26B1, PRPS2, CYP3A4, CATSPERH, MGAT4D, HTD2, TXNDC8, DSN1, MYBPHL, STX6, ZMYND15, TSPAN32, C9orf43, HBE1,
OLAH, BHLHA9, C21orf140, KLRK1, PPP1R16B, CCL27, JCAD, UGT2B7, ASTL, OPTC, CLEC5A, ZNF705G, LGALS2, SYTL4, ZNF689, PGBDF, GPR149, OR2L2, OOSP4A, HBM, DBF4, CD3G, FGFBP2, CST5, ODAPH,
PDXDC1, H4C14, DMP1, TNFRSF17, MYO7B, CIMAP1B, SPATA46, HPX
